Up-regulated Genes In Striatum Of Foxp1 KO Vs WT Mice GSE62718
Homo sapiens, Enrichr library HDSigDB Human 2021

Study: GSE62718
Set type: gene signatures collected for Huntington's disease research
Resource: https://www.hdinhd.org/

Genes (252):
ACACB, ACOT1, ACOT2, ADARB1, ADCY8, AKAIN1, ANGPTL4, ANK1, ANKRD29, ANKRD34C, ARMH4, ARSJ, ATP10A, BCAT1, BHLHE40, BTBD3, CADPS, CALB2, CAMK2D, CAMK2N2, CARTPT, CAV2, CBLN4, CCDC136, CCDC141,
CCNE1, CCNG1, CD83, CDH12, CDK14, CDKN1A, CLMP, COL4A3, CPNE7, CRACD, CRH, CRTAC1, CSGALNACT1, CTHRC1, CTXN3, CYP1B1, DCN, DDO, DIPK2A, DISP3, DLEU7, DNER, DPP10, DPYD, DUSP4,
EBF2, EDIL3, EFR3A, ELAVL2, ELAVL4, ELFN1, EPHA10, EPHA3, EPHA5, EPS8, ERBB4, ESR1, ETNPPL, EVC2, EXPH5, FAM107A, FARP1, FAS, FBXO34, FGD4, FGF10, FGF12, FLT3, FRMPD1, FYB2,
GABRA1, GABRG1, GGACT, GJB6, GLRA3, GNAI1, GNG4, GPNMB, GPR22, HAPLN1, HCN1, HCRTR2, HDAC9, HIF3A, HOMER2, HS3ST1, HSPA1A, HSPA1B, HSPA5, HTR2A, HTR7, IFIT1, IFIT1B, IGF1, IGSF3,
ILDR2, ITPK1, JDP2, KCNAB3, KCNB2, KCND3, KCNIP1, KCNIP4, KCNJ3, KCNMB2, KCNN2, KCNS3, KLHDC7A, KLHDC8A, KLHL14, KRT12, LANCL3, LHFPL6, LIFR, LIN7A, LIPA, LRCH4, LURAP1L, LUZP2, MAGI1,
MAP3K6, MARCHF1, MCTP2, MEGF11, MEGF9, MERTK, MINAR1, MREG, NAPEPLD, NAT8, NAT8B, NDST3, NECTIN1, NEFH, NEFL, NELL1, NGF, NHSL1, NKRF, NLK, NMBR, NOG, NOSTRIN, NRIP3, NRP2,
NRXN1, NTNG1, NUDT12, NXPH1, OGN, OTOF, OXR1, OXTR, PALMD, PAQR8, PCDH19, PCDH20, PCDH8, PHACTR2, PHYH, PID1, PIP5K1B, PKIB, PKP2, PLA2G7, PLCB4, PLCD4, PLCH1, PLCXD2, PLIN4,
PNOC, PPFIA2, PPFIBP1, PPM1E, PPM1L, PRKAR2A, PRKG2, PRR13, PTGDS, PTPRG, QRFPR, RAD51C, RALYL, RAMP3, RASD1, RASGRF2, RHOU, RIN3, RNF182, RXFP3, SAMD3, SDF2L1, SERPINI1, SERTM1, SEZ6L,
SHISAL1, SIPA1L2, SIX4, SLC6A13, SLC8A1, SLC9A9, SLCO2A1, SLIT1, SLIT2, SMIM3, SOX17, SPHKAP, SPP1, SPTSSB, ST8SIA1, STARD8, STEAP2, STXBP6, SULT1A1, SULT1A2, SULT1A3, SULT1A4, SYNJ2, TAFA2, TANC1,
TBC1D1, TCERG1L, TCIM, TMEM108, TMEM132C, TMEM196, TMEM200A, TMEM200C, TMEM65, TOX2, TRIM66, TRPC4, TSC22D3, TSHZ2, TUNAR, UBASH3B, UNC5D, UTP14A, UTP14C, VAMP1, VSNL1, VWC2, WNT5A, ZBTB16, ZBTB7C,
ZNF423, ZNF536
